Set: RUNX1 KO MOUSE GSE34292 CREEDSID GENE 2396
Species: Mus musculus
Database: Enrichr library TF Perturbations Followed by Expression
Study: GSE34292
Set type: genes differentially expressed after knockdown, knockout, mutation or overexpression of the named gene
Resource: http://www.ncbi.nlm.nih.gov/geo/

Up-regulated or higher (253):
Grp, Ccr10, Acot13, Adgre1, Adgrf1, Adm, Aif1, Prg3, Aldh18a1, Aldh1l2, Ang, Angptl1, Antkmt, Anxa13, Apoh, Aqp4, Aqp8, Arhgap25, Arhgap30, Arhgdib, Asns, Atp12a, B3gnt5, Bag1, Bag2,
Banp, Bhlha15, Bhmt2, Bmal2, C1qa, C1qc, C4bp, Calcb, Capn9, Ccl11, Ccl8, Cd177, Cd2, Cd48, Cd52, Cd53, Cd55, Cd74, Cd79b, Cebpd, Chac1, Chaf1a, Chst13, Cilp, Cks1b,
Clca1, Clca2, CLCA3P, CLCA4, Clec10a, Clps, Cnn1, Col5a2, Col6a5, Coro1a, Creld2, Crisp3, CSF2RBP1, Cxcl14, Ddb1, Derl3, Dkkl1, Dmp1, Dnase1l3, Duox2, Duoxa2, Dynll1, Efemp1, Egln3, Ero1a,
Etv4, Evi2a, Evx1, Exo1, F13a1, Fam221a, Fam72a, Farsb, Fbln2, Fcgbp, Fcgr2b, Fcgr4, Fen1, Fkbp11, Fn1, Foxq1, Frmd3, Gadd45g, Gata3, Gbp4, Gbp6, Gfi1, Glipr1, Gmds, Gml,
Gpd2, Gpr15, Gpr176, Gpr34, Gpx2, Grpr, Gsdmc, H1f0, H2ax, Hcrtr1, Hif1a, Hoxb13, Hspa5, Hsph1, Hvcn1, Idi1, Ighm, Il1rl1, Il5ra, Itgal, Itgb7, Itln1, Jchain, Kdelr3, Kifc1,
Krtap21-1, Lax1, Lbh, Lce3c, Lgals12, LILRB1, Lman2, Loxl2, Lrr1, Lrrc59, Ly6d, Ly6k, Ly86, Lypd2, Manf, Map4k1, Matn2, Mcm2, Med4, Mfsd2a, Mlph, Mmp13, Mmp9, Mptx1, Mrc1,
Mst1, Mthfd2, Mx1, Myo18b, Myo1g, Myrip, Napsa, Ncapg2, Nckap1l, Ndufs1, Nfil3, Nme1, Nmu, Noxa1, Npl, Nt5e, Oosp1, P2ry10, Pbk, Pcsk9, Pdia6, Pf4, Phgdh, Phlda1, Pigr,
Pik3cg, Pla2g2a, Pla2g4c, Pla2g5, Pld4, Plet1, Pnliprp1, Pnliprp2, Pou2af1, Prss53, Psat1, Pycr1, Qsox1, Rab15, Rars1, Rasa4, Rasd1, Reg3g, Reg4, Retnlb, Rnase6, Saa1, Saa2, SAA3P, Scin,
Sdf2l1, Sec11c, Selplg, Sema7a, Serp1, Serpini2, Sfrp4, Slc1a1, Slc1a4, Slc22a1, Slc35b1, Slc35f2, Slc5a8, Slc7a5, Slco4a1, Smpdl3b, Snd1, Sp9, Spcs3, Spink4, Sprr1a, Spta1, Srgn, Ssr2, St3gal1,
St3gal4, St3gal6, Stat2, Stxbp1, Sycn, Synm, Me1, Tent5c, Tg, Thbs4, Tmbim4, Tmem52b, Tnfrsf13b, Tnfrsf13c, Tnfrsf17, Tnip3, Lcp1, Trabd, Trat1, Trpv6, Tyrobp, Unkl, Usp18, Vps51, Wdfy4,
Wee2, Wnt2, Zc3h12a

Down-regulated or lower (179):
Abcg5 Ace2 Acox2 Actb Adam18 Adgrg2 Adipoq Adra2a Agmat Agr3 Agxt Aicda Akr1d1 Aldh1a1 Ambp Amfr Amn Angptl4 Ankrd37 Ankrd53 Aoc1 Aplp1 Apobec4 Apoc1 Apol6
Arg2 Aspa Aspg Azgp1 Best2 Bglap Blvrb Bmp3 Cbr1 Ccl25 Cd300lf Cd7 Cdh3 Cdkn1c Cfd Chga Cimap1b Ckmt2 Cmbl Col8a1 Commd5 Cox7a1 Crip1 Ctnnd2 Cubn
Cyp2s1 Cyp4b1 Dio1 Dio3 Gpt Drc1 Edn1 Entpd5 Ephx2 Fabp1 Fbxl20 Ffar4 Fmo5 Frs3 Gal Gal3st2 Garin5a Gdpd2 Gpatch1 Gsdma Guca2a H2bc4 Hao2 Hcst Hkdc1
Hoxd10 Hp Hpgd Hsd17b2 Hyi Ido1 Irf7 Isx Itpka Kcne2 Rbp2 Kdm5d Klhdc9 Lpl Lrp12 Lrrc19 Lyzl4 Mal Mfsd6l Mgst2 Mier3 Mrap Ms4a5 MT2A Mycbpap
Myh7 Necab1 Neu1 Nqo1 Nr1i3 Nrp2 Nts Oma1 Optc Padi2 Pdgfb Pdk4 Ggt1 Pla2g12b Plekhg6 Plin1 Ccn3 Polr2k Ppfia3 Ppy Prap1 Prdm11 Prss23 Prxl2b Rabgef1
Reg3a Retreg1 Rhbg Rimkla Rorc S100g Samd15 Sardh Sct Selenbp1 Selenop Shisa3 SIGLEC5 Slc10a2 Slc16a11 Slc16a9 Slc22a4 Slc2a6 Slc30a10 Slc35e3 Slc37a2 Sat2 Slc40a1 Slc46a1 Slc47a1
Smarcc2 Smim5 Sowaha Spint2 Stk17b Stra6 Sult1a1 SULT1D1P Tgm3 Thnsl2 Timm10b Tmem171 Tmem35a Tmem82 Tmigd1 Tmt1b Tnnt1 Tph1 Traf1 Trim55 Trpm6 Tssk6 Ttll6 Ugdh Unc93a
Vnn1 Wfdc2 Yipf5 Zdhhc19
